Organism: Homo sapiens
Source: Enrichr library LINCS L1000 Chem Pert
Set type: genes differentially expressed after treatment with a drug or compound
Resource: https://clue.io/

Up-regulated or higher (126):
STX1A, CRABP1, ADIRF, GALC, GSN, SNHG32, GSPT2, FGFR2, SYNE3, ST3GAL5, LY75, NPC1, TCF7L2, KLHL24, CHI3L1, EGR1, CCN2, SH3YL1, LGALS3, F13A1, TSPAN4, BDH2, CDK19, GULP1, RASGRP1,
TPR, P4HTM, CCND1, CLDN10, AREG, CAMLG, ANXA4, ZNF292, EFNA1, ZNF277, HMGA2, VAT1, DKK1, ZMIZ1, ALG13, UBE2I, ZNF451, ITPR3, GALNT11, SERPINI1, ABCC3, GPRC5B, NOTCH2NLA, N4BP2L1, MTSS1,
AMIGO2, ETV1, TSC22D1, SOX9, H2BC12, LOC100272216, HOXD1, WASHC4, HPGD, EFEMP1, AGTPBP1, MKNK1, MXRA7, SOX4, IGFBP1, MYO6, ASS1, VNN1, CDKN1C, CCL18, PBLD, JADE2, CHN2, ITGBL1, SLC3A1,
ANKRD36B, H2AC25, FNBP1, EIF3D, TFPI, LETMD1, NT5E, IGBP1, SULT1C2, KLHL21, SELENOW, SERPINE2, GSAP, WDR13, CIRBP, PERP, CCNG2, DUSP6, RRAGD, ADGRE5, LINC00342, FXYD2, GEM, SPSB3, GLRX,
DLK1, FGF13, CX3CL1, VCAN, TFPI2, FOXO4, ANKRD10, CDC42BPA, CDC25B, RAB40B, GATA3, RALGDS, CSGALNACT1, GCC2, PLEKHA5, IRS2, YPEL5, DUSP4, CCN3, C2CD2, KRAS, GLS, JUN, BEX3, OGA,
PROM1

Down-regulated or lower (123):
- SSR1 (signal sequence receptor subunit 1)
- PSMD12 (proteasome 26S subunit, non-ATPase 12)
- ATF6 (activating transcription factor 6)
- DTL (denticleless E3 ubiquitin protein ligase adapter)
- SLPI (secretory leukocyte peptidase inhibitor)
- SRPRB (SRP receptor subunit beta)
- NAT1 (N-acetyltransferase 1)
- PBK (PDZ binding kinase)
- RAB5IF (RAB5 interacting factor)
- NOLC1 (nucleolar and coiled-body phosphoprotein 1)
- CTPS1 (CTP synthase 1)
- PLAC8 (placenta associated 8)
- GBP1 (guanylate binding protein 1)
- ALDH2 (aldehyde dehydrogenase 2 family member)
- TYMS (thymidylate synthetase)
- RRM2 (ribonucleotide reductase regulatory subunit M2)
- PCCB (propionyl-CoA carboxylase subunit beta)
- EMP2 (epithelial membrane protein 2)
- HK2 (hexokinase 2)
- ZWINT (ZW10 interacting kinetochore protein)
- MARS1 (methionyl-tRNA synthetase 1)
- TCL1A (TCL1 family AKT coactivator A)
- POLE2 (DNA polymerase epsilon 2, accessory subunit)
- SRSF1 (serine and arginine rich splicing factor 1)
- TRIM16 (tripartite motif containing 16)
- IFRD2 (interferon related developmental regulator 2)
- PCNA (proliferating cell nuclear antigen)
- TIGAR (TP53 induced glycolysis regulatory phosphatase)
- HSPA5 (heat shock protein family A (Hsp70) member 5)
- GSTM3 (glutathione S-transferase mu 3)
- AK4 (adenylate kinase 4)
- CDK2 (cyclin dependent kinase 2)
- ASCC3 (activating signal cointegrator 1 complex subunit 3)
- PARP1 (poly(ADP-ribose) polymerase 1)
- CDC42 (cell division cycle 42)
- PYCR1 (pyrroline-5-carboxylate reductase 1)
- FABP5 (fatty acid binding protein 5)
- MCM2 (minichromosome maintenance complex component 2)
- LSM5 (LSM5 homolog, U6 small nuclear RNA and mRNA degradation associated)
- ASNS (asparagine synthetase (glutamine-hydrolyzing))
- S100A8 (S100 calcium binding protein A8)
- FEN1 (flap structure-specific endonuclease 1)
- TPM4 (tropomyosin 4)
- RPN2 (ribophorin II)
- PDIA4 (protein disulfide isomerase family A member 4)
- ATP1B1 (ATPase Na+/K+ transporting subunit beta 1)
- IARS1 (isoleucyl-tRNA synthetase 1)
- RGS1 (regulator of G protein signaling 1)
- MYCBP (MYC binding protein)
- BMP7 (bone morphogenetic protein 7)
- LAMP5 (lysosome associated membrane protein 5)
- SLC7A6 (solute carrier family 7 member 6)
- PDIA6 (protein disulfide isomerase family A member 6)
- SEC61A1 (SEC61 translocon subunit alpha 1)
- NME1 (NME/NM23 nucleoside diphosphate kinase 1)
- CTSZ (cathepsin Z)
- MCM4 (minichromosome maintenance complex component 4)
- IFI44L (interferon induced protein 44 like)
- CYB5A (cytochrome b5 type A)
- YARS1 (tyrosyl-tRNA synthetase 1)
- BST2 (bone marrow stromal cell antigen 2)
- YME1L1 (YME1 like 1 ATPase)
- TUBG1 (tubulin gamma 1)
- CLIC4 (CLIC family member 4)
- SLC35B1 (solute carrier family 35 member B1)
- BNIP3 (BCL2 interacting protein 3)
- LYZ (lysozyme)
- ARF4 (ARF GTPase 4)
- TIMELESS (timeless circadian regulator)
- SLC16A3 (solute carrier family 16 member 3)
- CCND3 (cyclin D3)
- SLC7A11 (solute carrier family 7 member 11)
- ADM (adrenomedullin)
- IGKC (immunoglobulin kappa constant)
- SLC1A4 (solute carrier family 1 member 4)
- GINS2 (GINS complex subunit 2)
- LMNB1 (lamin B1)
- ALDH1A1 (aldehyde dehydrogenase 1 family member A1)
- CENPU (centromere protein U)
- CDC6 (cell division cycle 6)
- TARS1 (threonyl-tRNA synthetase 1)
- PIR (pirin)
- FKBP14 (FKBP prolyl isomerase 14)
- PHGDH (phosphoglycerate dehydrogenase)
- TENT5A (terminal nucleotidyltransferase 5A)
- SNAP25 (synaptosome associated protein 25)
- XBP1 (X-box binding protein 1)
- CDC25A (cell division cycle 25A)
- ALDH3A1 (aldehyde dehydrogenase 3 family member A1)
- TNFAIP3 (TNF alpha induced protein 3)
- PGAM1 (phosphoglycerate mutase 1)
- PCLAF (PCNA clamp associated factor)
- SRM (spermidine synthase)
- UCK2 (uridine-cytidine kinase 2)
- PTTG1 (PTTG1 regulator of sister chromatid separation, securin)
- PSME3 (proteasome activator subunit 3)
- CPE (carboxypeptidase E)
- DDIT4 (DNA damage inducible transcript 4)
- NDC1 (NDC1 transmembrane nucleoporin)
- ELAVL1 (ELAV like RNA binding protein 1)
- PDIA3 (protein disulfide isomerase family A member 3)
- P4HA2 (prolyl 4-hydroxylase subunit alpha 2)
- HNRNPAB (heterogeneous nuclear ribonucleoprotein A/B)
- EIF4EBP1 (eukaryotic translation initiation factor 4E binding protein 1)
- DHCR24 (24-dehydrocholesterol reductase)
- YWHAE (tyrosine 3-monooxygenase/tryptophan 5-monooxygenase activation protein epsilon)
- MLLT11 (MLLT11 transcription factor 7 cofactor)
- CKAP4 (cytoskeleton associated protein 4)
- PEX11A (peroxisomal biogenesis factor 11 alpha)
- PGK1 (phosphoglycerate kinase 1)
- WARS1 (tryptophanyl-tRNA synthetase 1)
- TFRC (transferrin receptor)
- SRGN (serglycin)
- ICMT (isoprenylcysteine carboxyl methyltransferase)
- GCLM (glutamate-cysteine ligase modifier subunit)
- LRRC59 (leucine rich repeat containing 59)
- PLOD2 (procollagen-lysine,2-oxoglutarate 5-dioxygenase 2)
- RARRES1 (retinoic acid receptor responder 1)
- MANF (mesencephalic astrocyte derived neurotrophic factor)
- GINS1 (GINS complex subunit 1)
- KPNA2 (karyopherin subunit alpha 2)
- PSAT1 (phosphoserine aminotransferase 1)
- MCM10 (minichromosome maintenance 10 replication initiation factor)

Gene list: LJP006 HS578T 24H-ZSTK-474-10
